CPC007 A549 6H-trichostatin a-10.0
Homo sapiens, Enrichr library LINCS L1000 Chem Pert

Set type: genes differentially expressed after treatment with a drug or compound
Resource: https://clue.io/

Up-regulated or higher (191):
ABRAXAS2, ACADL, ACKR4, ACOX1, ACOX3, ACTL7A, ADD3, AIRIM, AKR1C2, ALAD, ALAS1, AMHR2, ANGEL2, ANKRA2, ANXA11, APBA1, APBB2, APOE, AQP4, ARHGAP11A, ARHGAP35, ARL4C, ASS1, ATP2B2, ATP5PF,
ATP6V0A2, ATXN10, ATXN2L, BAX, BCL7C, BEX4, BHMT2, BICC1, BIRC2, BNIP3, BTF3P11, C3orf36, CA5BP1, CACNA1D, CALCRL, CCDC91, CCKBR, CCNA1, CCNA2, CCP110, CD164, CD38, CD3E, CD80, CDK10,
CDKN2A, CDS2, CEP68, CHMP4A, CLEC16A, CLU, CNOT3, CNOT8, CNPPD1, COL18A1, COL1A1, COL4A3, COPS7B, COPS8, COQ8A, CREG1, CRH, CRISP1, CRTAP, CTBP2, CUL4B, CYP2E1, CYP51A1, DCLK1, DDX42,
DDX52, DHRS12, DMTN, DNAH3, DNMT3L, DR1, DSN1, DST, EIF2D, ELK1, ENSA, EPOR, ERBB3, F7, FAH, FBN1, FBXO24, FOSL2, FSHB, GADD45A, GHR, GNAI2, GNAI3, GRTP1, GTF2H3,
HNRNPL, HOMER3, HS2ST1, HSPH1, HTR5A, ICAM3, IDS, IFI44L, IFT22, IFT81, IGFBP1, IGHM, IL22RA1, IMP4, ITPR1, JUN, KAT2B, KCNK10, KCNN4, KDM3A, KRT10, LHFPL6, LOC220594, LONP2, LST1,
MAP2K2, MAP3K4, MCOLN1, MEIS3P1, MELK, MGRN1, MIA2, MPIG6B, MRM1, MTMR7, NABP1, NBR1, NCR3, NFIB, NOLC1, NOTCH1, NPM1, NPTN, NRF1, NRG1, OGFRL1, OR1D2, P4HTM, PAGR1, PBX1,
PKLR, PLPBP, PLS1, PLXDC1, PMEPA1, POGLUT2, PPIG, PPP1R14B, PPT1, PRKCQ, PTPRO, RAB2A, RAB3GAP2, RADX, RASA1, REEP4, RETREG2, REX1BD, RFPL2, RFX1, RNH1, SLC17A7, SRC, STAMBP, SYNRG,
TAF7L, TAF9B, TCF12, TCF20, TCP11L1, TEDC2, VCAM1, VWA7, WDR59, WWC2, XK, ZNF586, ZNF821, ZNF862, ZNF91, ZSCAN32

Down-regulated or lower (175):
AASDHPPT, ACSBG1, ACSL5, ACTN4, ACTR2, ACVR1, ADAM12, ADCY2, ADD3, ADM, AIMP2, AKAP9, ALDH1L1, ALDOB, ALX3, AMACR, APOC4, APOD, APOH, APOL1, ARHGAP25, ARHGAP44, ARHGEF17, ARID4B, ARID5B,
ASB4, ASGR2, ASMT, ATP2A3, ATP2C1, ATP6V0E2, ATP6V1C1, AURKA, B3GALT1, BAHCC1, BCAM, BCR, BHLHE40, BLK, BLZF1, BMP4, BMP6, BMP8A, BNC2, BRCA2, C11ORF48, CACNA1I, CALM1, CASKIN2, CASP3,
CCDC81, CCL5, CCNH, CCNP, CDC42EP2, CDHR1, CDK5RAP3, CDKN1C, CEP85, CGGBP1, CHD3, CISD1, CLASRP, CLDN7, CLIP1, CLN3, CLN8, COG2, COL6A1, CPEB3, CRB1, CRHR2, CRLF2, CROCCP3, CSPG5,
CTNND1, CTNS, CTRL, CYP1A1, CYTH1, DAXX, DCAF8, DDX3X, DEGS1, DMAC2L, DNAH17, DNAI2, DNAJC4, DNAJC6, DNM2, DOCK5, DSP, EHD1, EHMT1, EIF1AX, EIF4A1, ELK4, ERAP1, ERGIC3, ERLIN1,
EXOSC4, FAIM, FAM149B1, FBXO11, FDFT1, FGA, FGFR2, FHL2, FTSJ1, GABRB1, GABRR2, GAPDH, GHITM, GNG11, GPAA1, HFE, HGF, HLA-DMA, HMG20B, HNRNPA3P1, INF2, ITFG2, JADE2, JMJD6, KCND3,
KIF20A, LINC01565, LIPA, LOC389906, LPGAT1, LYRM1, MAPKAPK2, METTL4, MPP3, MTCL1, NOC2L, NOSIP, NPR2, NRAS, NTRK2, NUS1P3, NUSAP1, PGRMC1, PHKB, PPM1H, PRB1, PRKAR1B, PRR15L, PUM2, PUS7L,
RAB27A, RAB3GAP1, RAC2, RECK, RFX5, RPA3, RPAP1, RPN1, SESN1, SH3BP5, SHB, SLC25A16, SNHG20, STAT5B, TMCO1, TMEM258, TMPRSS3, TP53BP1, TSKU, TXNL4B, USP14, VPS26C, XBP1, ZNF148, ZNF232
